Organism: Homo sapiens
Source: Harmonizome dataset NIBR DRUG-seq U2OS MoA Box Gene Expression Profiles
Set type: drug perturbation
Association: gene-drug perturbation associations by differential expression of gene following drug perturbation
Measurement: gene expression by RNA-seq

Increased expression (4):
MYL6 PSMG3 RPL18A ATOX1

Gene list: AA-12-SS68_0.01uM
Dose=0.01uM (Novartis)
